# CPC006 HT115 6H-7b-cis-10.0

Organism: Homo sapiens
Source: Enrichr library LINCS L1000 Chem Pert
Set type: genes differentially expressed after treatment with a drug or compound
Resource: https://clue.io/

Up-regulated or higher (104):
ANKRA2, PLPBP, CREB1, HCFC2, ARRB2, CPNE6, LOXL1, ZNRF4, PKP3, NCK2, GAS2, ARG2, HEMK1, LYRM1, MBNL2, CASKIN2, B3GALT1, ATP2A3, CEP97, CDV3, EP300, ARHGAP33, PTK2B, COL10A1, RASGRP2,
COCH, RRP12, ARHGAP22, DSG2, ERGIC3, MELK, CD81, COX5A, DLEC1, ANKRD10, IKBKE, DHX15, ANGPTL2, ABCA5, POLR1HASP, CAPRIN1, ASB4, AMZ2, IGHM, NR1H2, SYNGR3, HEBP1, ANXA2P1, IKBKB, ANKRD12,
ENSA, ERLIN1, CYTH1, SASH3, HSPH1, PROS1, ATP6V0E1, FN1, COMMD8, PUF60, TNFRSF11B, ALOX5AP, CDHR1, PMM2, ACO2, GZMH, FKBP1A, KIF5C, CCNF, S100A13, ARHGAP19, FLOT1, PPP1R17, APBB2, CGGBP1,
AMT, DYNC1LI1, MIA2, MYLK, HNRNPH2, KCTD12, BNC2, FLT1, PHGDH, PCLAF, CLU, ATG12, CLTB, DUT, CLN3, APEH, GULP1, OLFML2B, ZNF586, ATP5MG, NPR2, DPF2, CEP68, ZNF839, GYS1,
ASMT, CEP85, POU4F2, ERAP1

Down-regulated or lower (51):
- ABHD2 (abhydrolase domain containing 2, acylglycerol lipase)
- AKT1 (AKT serine/threonine kinase 1)
- ALDH9A1 (aldehyde dehydrogenase 9 family member A1)
- ALDOA (aldolase, fructose-bisphosphate A)
- AP1M2 (adaptor related protein complex 1 subunit mu 2)
- APBB2 (amyloid beta precursor protein binding family B member 2)
- ASS1 (argininosuccinate synthase 1)
- BIRC5 (baculoviral IAP repeat containing 5)
- BMAL1 (basic helix-loop-helix ARNT like 1)
- CA4 (carbonic anhydrase 4)
- CALU (calumenin)
- CAMSAP1 (calmodulin regulated spectrin associated protein 1)
- CLEC1B (C-type lectin domain family 1 member B)
- CLIC1 (CLIC family member 1)
- CNOT3 (CCR4-NOT transcription complex subunit 3)
- CNOT8 (CCR4-NOT transcription complex subunit 8)
- DNAJB4 (DnaJ heat shock protein family (Hsp40) member B4)
- EGFR (epidermal growth factor receptor)
- ERBIN (erbb2 interacting protein)
- EXT1 (exostosin glycosyltransferase 1)
- EYA2 (EYA transcriptional coactivator and phosphatase 2)
- FAH (fumarylacetoacetate hydrolase)
- FERMT2 (FERM domain containing kindlin 2)
- GAPDH (glyceraldehyde-3-phosphate dehydrogenase)
- GPAA1 (glycosylphosphatidylinositol anchor attachment 1)
- GRID2 (glutamate ionotropic receptor delta type subunit 2)
- HDAC6 (histone deacetylase 6)
- IFI44L (interferon induced protein 44 like)
- IRF5 (interferon regulatory factor 5)
- KRT10 (keratin 10)
- L1CAM (L1 cell adhesion molecule)
- LILRB3 (leukocyte immunoglobulin like receptor B3)
- LIMCH1 (LIM and calponin homology domains 1)
- LINC01565 (long independently transcribed non-coding RNA 1565)
- MAP1LC3B (microtubule associated protein 1 light chain 3 beta)
- MFNG (MFNG O-fucosylpeptide 3-beta-N-acetylglucosaminyltransferase)
- NALF2 (NALCN channel auxiliary factor 2)
- NASP (nuclear autoantigenic sperm protein)
- NOS2 (nitric oxide synthase 2)
- NOTCH2 (notch receptor 2)
- NPAS2 (neuronal PAS domain protein 2)
- NRAS (NRAS proto-oncogene, GTPase)
- NTRK2 (neurotrophic receptor tyrosine kinase 2)
- NUCB1 (nucleobindin 1)
- NUS1P3 (NUS1 pseudogene 3)
- PDE4DIP (phosphodiesterase 4D interacting protein)
- RECK (reversion inducing cysteine rich protein with kazal motifs)
- TOR1A (torsin family 1 member A)
- TP53BP1 (tumor protein p53 binding protein 1)
- WASHC3 (WASH complex subunit 3)
- YRDC (yrdC N6-threonylcarbamoyltransferase domain containing)
